Srsf2-Numb-Notch Governs Hemogenic Progenitors GSE146147 1
Homo sapiens, Enrichr library RNAseq Automatic GEO Signatures Human

Study: GSE146147
Set type: genes differentially expressed between conditions of a GEO RNA-seq study

Up-regulated or higher (250):
AAGAB, AARS1, AASDHPPT, ADD2, ADORA1, AHSA1, AIRIM, AKIRIN1, APOL6, ARHGAP12, ARSJ, ATF3, ATF4, ATG5, ATP13A3, ATP6V0B, ATP6V1G1, ATP6V1H, BCL2L1, BCLAF1, BRIX1, BUD31, C11orf98, C1QBP, C3orf52,
CACNA2D1, CCDC141, CCNB1IP1, CCND2, CCT2, CCT3, CCT7, CCT8, CD2BP2, CDC25A, CDCA5, CDK7, CEBPZ, CENPU, CETN2, CLMP, CMTM6, CPSF3, DCAF13, DDX18, DDX23, DERL2, DES, DHCR7, DIABLO,
DLAT, DNAJA1, DSCC1, DSEL, DUSP12, DUSP16, DUSP6, DYNLL2, EAF1, EEF1B2, EEF1G, EIF3M, EIF4A1, EIF4A3, EIF4B, ENC1, EPHA2, ERH, EXT1, FADS1, FAM184A, FASTKD2, FBXW7, FEN1, FLRT2,
GATM, GHITM, GNL3, GPAT3, GTPBP4, HARS2, HAS2, HDDC2, HLA-A, HLA-B, HLA-C, HNRNPH2, HSPA14, HSPA4, HSPA8, HSPA9, HSPD1, HSPE1, HSPH1, ICAM1, IDH3B, IFITM1, IFRD1, IGFBP6, INPP5F,
IRF1, IRF8, IRF9, ISM1, KIF5C, LARS1, LGALS3BP, LMAN2L, LPAR1, LPCAT1, MCM2, MED17, METAP2, MPC2, MPHOSPH10, MRAS, MRPL3, MRPL32, MRTO4, MTCL3, NARS1, NDUFB11, NDUFV2, NLRC5, NME1,
NOP14, NR4A1, NSA2, NSDHL, NSUN2, NTN4, PALS2, PAMR1, PARK7, PCDH10, PCNA, PEBP1, PES1, PFDN5, PHB1, PIGW, PJA1, PLA2G3, PLXNA2, PNO1, POLR1F, POLR2B, POP7, PRDM1, PRIM1,
PRKCI, PRPF4, PRPF40A, PYCR1, RABGGTB, RARS1, RBM8A, RCN2, RFC4, RGCC, RIOK2, RPA2, RPL10A, RPL14, RPL17, RPL22, RPL23A, RPL24, RPL26, RPL27A, RPL32, RPL34, RPL35, RPL35A, RPL37A,
RPL38, RPL4, RPL6, RPL7, RPL7L1, RPS15A, RPS25, RPS3A, RPS4X, RPS5, RPS7, RPSA, RRN3, RSL1D1, SAXO6, SCG5, SCML2, SDC4, SF3A3, SF3B3, SKIL, SLC16A9, SLC2A3, SLC35F2, SLC39A14,
SLC39A7, SLC39A8, SLC7A2, SLC7A3, SLF1, SLU7, SMARCAD1, SNHG33, SNRPB, SNTB1, SP6, SPARCL1, SPRY2, STAT1, STC1, STC2, STEAP1B, STK38L, SUPT4H1, SUPV3L1, SYT1, TAF1D, TAP1, TDG, TFAM,
TFRC, TIPARP, TMEM47, TMTC1, TOMM20, TOMM6, TRDN, TRH, TSPAN12, TSPYL5, TXNRD3, U2AF2, UBE2L6, UNC5D, UQCRQ, URB2, UTP15, UTS2, WARS1, WDR43, XRCC6, YKT6, ZMPSTE24, ZNF286A, ZNF622

Down-regulated or lower (250):
AACS, AAK1, ABCA1, ABCA4, ACE, ACKR3, ADAM32, ADAMTSL1, ADARB2, AGER, AP000769.1, AR, ARHGAP17, ARHGEF17, ARL10, ART4, ASPHD2, ASS1P7, ATF7, ATF7IP, ATG16L2, ATP9A, BAIAP3, BCAS3, BCORL1,
BEND4, BGN, C1QTNF6, C1RL, C2CD2, CACNG8, CARTPT, CBLIF, CD82, CHKA, CMIP, COL6A6, CTD-2135J3.4, CTD-2224J9.8, CTNNBIP1, CXCR4, DAPK2, DIAPH2, DIO3, DLGAP4, DMAC2L, DNAJB13, DOCK5, DOP1B, DPY19L2P1,
EEF1DP2, EGF, EHD2, ENOSF1, ENPP1, ENTREP1, EPB41L1, ERC1, FAM228B, FAM241A, FAR2P1, FARP1, FBXL7, FOXI1, FRK, FRZB, FSIP2, FUS, FYCO1, GATAD2B, GLI3, GPHN, GPRC5B, GPRIN3, HIF3A,
HIPK2, HLA-DPB2, HLA-DQA1, HMCN2, HSP90B3P, IGF2, IGF2BP1, IGFBP4, INSYN2A, IQSEC1, ITPR3, KAT2B, KCNC4, KCNK17, KMT2C, KMT2E, LAMC3, LRRC3, LRRC37A17P, LRRC37A2, LRRC37A3, LRRTM2, LURAP1L, MADD, MAF,
MARF1, MCUB, ME3, MECP2, MED12, MED15, MFAP3L, MIDEAS, MINK1, MIPOL1, MKI67, MMRN1, MOB3A, MRI1, MRTFB, MT-CO1, MTUS1, MYLKP1, MYO15B, MYO7A, MYORG, NAV1, NBEAL2, NCSTN, NDUFA9P1,
NFAT5, NFIA, NHSL1, NPIPB5, NUTM2A, OAZ2, OR52N3P, OR52P1, PACS1, PALMD, PARD3B, PBX2, PCDHB13, PCDHGB9P, PDIA5, PDZD2, PEAK1, PFN1P2, PIK3C2B, PKD1L1, PLAGL1, PLBD2, PLD1, PLXDC2, POGZ,
POLR2A, POTEF, POTEI, POU2F1, PPCDC, PREX2, PRKACA, PRMT2IP, PRRC2C, PRSS51, PSKH1, PZP, RAB30, RALGAPA2, RAPH1, RASSF4, RGS6, RIN3, RIPOR1, RNF213, RNPEPL1, RP1-145M24.1, RP11-15J10.8, RP11-216N14.7, RP11-21G15.1,
RP11-381O7.3, RP11-403I13.10, RP11-514P8.6, RP11-631M6.2, RP11-631M6.3, RP11-956A19.1, RP3-449O17.1, RPA4, RPL23AP32, RPL3P6, RREB1, RSKR, RUNX1, SAMD12, SASH1, SELENON, SEMA3G, SEMA6A, SERINC5, SETBP1, SFTPD, SHOC1, SLC17A3, SLC1A4, SLC22A23,
SLC25A30, SLC45A4, SLCO3A1, SMAD6, SMG1P5, SMTN, SNCAIP, SNX1, SNX29, SOX13, SOX5, SOX6, SPDYE2, SPIN4, SSH1, SSPOP, STXBP1, SULT1C2, SYTL4, TARBP1, TBC1D8B, TBCD, TBX2, TCF7L1, TCF7L2,
TENT5B, TGFB1, TGFBR3, TGM2, TMEM163, TMEM235, TNFSF10, TPTE2P2, TRAPPC9, TRIM66, TTC28, TTLL3, USP13, USP40, VWF, WDR27, YJU2B, ZBTB20, ZC3H6, ZFHX3, ZFP36L1, ZMAT1, ZNF362, ZNF471, ZNF587B
